Organism: Homo sapiens
Source: Enrichr library RNAseq Automatic GEO Signatures Human
Set type: genes differentially expressed between conditions of a GEO RNA-seq study

Up-regulated or higher (249):
RIMKLA SACK1G HRK MSMO1 MANF CHSY1 HILPDA SLC7A1 OAS1 MGLL TLCD3A NAALAD2 RAP2B IFI6 GTF2A1 ATF3 GTPBP2 HK1 ERO1A IFIT2 NCR3LG1 ADAMTS1 PDK1 XIAP CDYL2
PCDH1 PPP1R15A HBEGF SHMT2 DPYSL4 PFKFB4 YEATS2 IGF2BP2 CNIH3 C2orf72 DUSP5 KIFC3 HERPUD1 IFIT1 PRKCE NOCT MIMS1 AK2 SPHK1 PHLDA1 GOLGA8A UBASH3B SYTL2 CHAC1 NDRG1
TRIM25 SAMD4A PVR ABLIM3 CD274 ZBTB10 RAPH1 TGFA STK40 NIM1K CXCL8 OTUD3 DUSP1 STIP1 HELZ2 BHLHE40 LIPG RNMT HSPA5 HDAC9 TARS1 RSAD2 SLC6A15 FOSL1 FGFR1
HSPA1B SARS1 IFRD1 MXD1 SPRED1 PALM2AKAP2 HOMER1 HSPA4L STARD4 ANKZF1 IFI44L LONRF3 ARRDC3 ADORA2B DUSP4 DDIT3 RND3 HKDC1 KDM7A TRIB3 USP31 PHC2 HYOU1 GARS1 AEN
IL7R HMGCS1 CHORDC1 SLC2A3 TAF4B SQLE CCN4 PFKFB3 HK2 HS3ST3B1 LURAP1L OSMR E2F7 STAT1 PPAN OASL TBC1D20 HSP90AA1 TRIM58 ISG15 HMGCR TANC2 RORA MICAL2 IQCN
MTHFD1L WARS1 ETV5 CRYBG3 SLFN5 IFIT3 MVK LCOR PAG1 IFI44 SLC7A11 GPAT3 NBPF20 SESN2 GPT2 IPMK MNMIP1 SLC39A14 PRSS53 FAM86DP PNMA2 HSD17B7 OAS3 TMEM50B FMNL3
INSIG1 IRAK2 NAMPT CEBPG DGKE STAC HSPA1A PIGA NUP58 SPRY1 ADCY1 SH2D5 CREB5 ENO2 UAP1 USP53 CRELD1 LGALSL ZNF697 FAM162A DYRK3 TENT4A MKNK2 KLF6 XBP1
RNF24 AGPAT5 PPFIBP1 KCNQ3 AK4 PPFIA4 NFIL3 MARCHF4 VEGFA ETS1 GJC1 RDH11 LDLR ASNS PTPDC1 PSAT1 CLDN1 LNPK SLC26A6 IL4R PCK2 SMG1P7 SCD MAP3K9 IL1RAP
ARHGEF2 P2RY11 AFAP1L1 MARS1 DNAJB11 ERRFI1 EIF4EBP1 CYP51A1 TNFAIP3 ZC3H12C FAM219A TICRR ZNF778 SLC20A1 INSIG2 TRIB2 MAFF YARS1 HSPA9 LONP1 KLF4 RASSF1 MX1 EIF2AK3 SAT1
IDI1 XPOT IARS1 PUS7 IFNB1 PANK3 JMJD6 AARS1 SNTB1 FEM1C TNFRSF10B CALR ARID5A MAP1LC3B POFUT4 HSPH1 EXOSC6 DEPP1 ARHGAP26 ZBTB21 MFHAS1 DYNLL1 PLEKHA8 RIGI

Down-regulated or lower (250):
ABCA1 ABLIM1 ACKR3 ACTG1 ADD3 ADGRL2 ADI1 ADORA1 AFDN ALAD ALDH1A3 ALDH3A2 ALDH3B1 ANGPTL2 ANGPTL7 ANK3 ANOS1 ANXA8 ANXA8L1 AOPEP ARHGAP1 ARHGAP18 ARHGAP31 ARHGEF26 ARHGEF3
ARID5B ARNT2 ARSI ATOH8 ATP1B1 BAMBI BDH2 BEX1 BMF BMP4 BMP6 BNC2 BRINP1 BTN3A3 CACNA1D CAPN5 CAT CAV1 CBLB CCDC85A CCDC85C CCL2 CDH11 CDKN1B CDO1
CHI3L1 CITED2 COL4A1 COL4A4 COL5A2 COL9A2 CPA4 CRB2 CRIM1 CRISPLD1 CSDC2 CXXC5 CYP1B1 CYP24A1 DAB2 DDR1 DIO2 DKK1 DNAJC22 DOCK4 DOK7 EDN2 EID1 ELF3 EMP2
ENDOD1 ENPP2 ERBB4 ERCC6 ERICH5 FAT3 FAT4 FAXDC2 FBN1 FBXO32 FGF18 FHL1 FOXQ1 FPGT FRMD4B FSTL1 FZD2 FZD4 GABRE GALM GALNT10 GALNT5 GAS1 GASK1B GBP2
GJA1 GLCCI1 GLS GPRC5A GPRC5B GRM1 GTF2IP1 GTF2IP4 HEATR5A HEG1 HES1 HMGN2 HNRNPA1 HPD HS6ST1 HSD17B2 HTR7P1 ID2 ID3 ID4 IGFBP5 IGFL1P1 IVNS1ABP JPH2 JUP
KANK1 KANK2 KCTD4 KLHL4 KRT13 KRT33B KRT7 LANCL2 LBH LGR4 LIMK2 LMO4 LMOD1 LPGAT1 LRATD2 LRIG3 LRRC1 LRRN1 MAF MAGED1 MAGEF1 MAP2K6 MAP7D2 MARCKS MEGF9
MFF MITF MMP15 MST1R MXD4 MYLK MYO7A NHERF1 NID2 NLRP1 NOX4 NQO1 NR2F1 NREP OTX2 PALMD PARD6B PBX1 PBX3 PBXIP1 PCDH18 PCDH20 PCDH7 PCDH9 PCMTD2
PDE5A PDGFRB PDK2 PIK3IP1 PLEKHH2 PLXDC2 PPL PPP2R2B PRICKLE2 PRPS1 PRSS23 PTGIS PTPN6 RBMX RDH10 RGS7BP RIDA RNF128 RNF13 RP1-152L7.5 SELENBP1 SELENOP SEMA3C SEMA4A SESN3
SH2D4A SLC2A12 SLC4A4 SLC7A8 SLITRK4 SMAD6 SORL1 SOX4 SPECC1 SPNS2 SPTAN1 SSPN ST6GAL2 STON1 STON2 STRIP2 SYNPO SYT11 SYT17 SYTL5 TBC1D2 TCAF1 TENM3 TEX2 TGM1
THBS1 THRA TIGD2 TIMP3 TKT TLE4 TM4SF1 TMEM151A TMEM164 TMEM37 TMTC1 TNS3 TOX TPRN TSPAN10 TSPAN13 TSPYL4 TXNIP UACA UNC13D USP30 WFS1 WNT2B ZFP36L2 ZNF608

Gene set: Ebola Virus Ebov Arpe-19 GSE100839 1
Study: GSE100839
